Organism: Homo sapiens
Source: CM4AI KOLF21J CRISPRi Gene Perturbation Atlas, Harmonizome

Up-regulated genes (233):
A4GALT, ABCA13, ABCB11, ABTB1, ADAM7, ADCY4, ADGRE2, ADGRE3, ADNP, ADRA1B, AICDA, ALDH1A1, ALG10B, ALOX15B, AMBP, ANAPC7, ANXA1, ANXA10, APOA1, ARFIP2, ARMH2, ASB10, ASPA, ATG9B, AVP,
BBS2, BRDT, BTBD19, C13orf42, C18orf63, C1orf146, C6orf52, CALB2, CALHM2, CCN3, CD24, CD68, CD8A, CD8B, CDRT15L2, CEACAM20, CFP, CHI3L2, CHRD, CHRNA10, CLCF1, CMKLR1, CNGB1, CNNM4, CNR1,
COL19A1, COLEC10, COXFA4L3, CPSF6, CRYBA4, CTXN2, DEFB1, DES, DGKK, DHX36, DNAAF6, DOK2, DRICH1, EFCAB9, EFNA5, EIF2S3B, EPCIP, ERCC6L2, ERFL, EXD3, FAIM, FAM209A, FAM222A, FAM227B, FAM234A,
FBXL16, FCGR1A, FCN3, FGF7, FLRT3, FOXE3, FOXN4, FOXP3, FXYD2, GATA4, GBP2, GCKR, GGA2, GJB1, GOLGA6B, GOLGA8J, GOLGA8M, GP2, GPC3, GPR179, GPR75, GPR85, GREM1, GRIA2, GUCY2D,
H3C14, H3C3, HJV, HTR6, IGFL4, IL18R1, IL37, IMPA1, INSYN1, INTS9, IRS2, ITGA8, KASH5, KCNA2, KCNC2, KCNE2, KCNF1, KCTD8, KLHDC1, KLK4, KY, LGALS2, LGALS4, LOC112694756, LRRC26,
LRRC46, LRRK2, LYLDT1, MAB21L2, MAEL, MAGIX, MARS1, MCM5, MEIKIN, MEIOSIN, METTL21C, MS4A5, MSANTD3, MTMR12, MUC1, MUC17, MYOCOS, MYOG, NGB, NMUR1, NOTCH2NLR, NPB, OLFML3, OPTC, OR6B1,
PADI4, PCDHB9, PCDHGA3, PFKFB1, PFKM, PKD1L2, PKD2L1, PKDREJ, PLEK2, PLGLB2, PNLDC1, PNLIPRP1, PNLIPRP2, PODXL, POLQ, POTEM, PPP6R2, PRELP, PRSS33, PSMD1, PYGL, RABGGTA, RAD21L1, RBM46, RDH14,
REPIN1, RIIAD1, RNF112, RSPH1, RTL6, RTP3, SCNN1B, SCRT1, SHISA7, SLC10A4, SLC23A1, SLC25A34, SLC31A2, SLC35F1, SLC37A1, SLC6A12, SLITRK4, SMIM31, SMIM35, SPATA22, SPDYE9, SST, ST8SIA1, STX2, SYCP1,
SYTL4, TAF7L, TAGAP, TAS2R3, TBC1D10C, TBX6, TCP10L, TEX54, TGM1, TIGD3, TLE3, TM4SF1, TMEM31, TMEM72, TMIGD2, TNMD, TP53BP2, TSGA13, TSHR, TSPAN1, TSPYL6, TTC16, VWA5B1, WFDC6, ZFP92,
ZNF12, ZNF285, ZNF296, ZNF471, ZNF492, ZNF556, ZNF703, ZNF843

Silenced gene: CACNA1H
